BE-45-VH04_10uM
Homo sapiens, Harmonizome dataset NIBR DRUG-seq U2OS MoA Box Gene Expression Profiles

Dose=10uM, Ethyl 3-[(phenylmethyl)amino]-4-pyridinecarboxylate (Novartis, 67273817)

Link: https://pubchem.ncbi.nlm.nih.gov/compound/67273817
Set type: drug perturbation
Association: gene-drug perturbation associations by differential expression of gene following drug perturbation
Measurement: gene expression by RNA-seq

Increased expression (165):
TIMM8B CDPF1 RPL28 KRT17 RPL34 CST3 MYL2 GUK1 BAX PHPT1 HRNR TIMP1 RPL18A C19orf33 KRT18 MT2A RPS19 NNMT LSM7 HMGA1 TAGLN APRT SDC4 MICOS13 RPLP1
RHOC MYL6 S100A2 SELENOM RPS15 NAA10 MFGE8 MVP TNNT1 ATP6V0B FAAP20 VAPA ZNHIT1 SCAND1 SSR4 RPS9 SPNS1 SNRPD2 STOML2 CDC20 RPL35A LGALS1 NDUFA11 CRYAB COX6B1
PHLDA3 RABAC1 C19orf53 ITGB5 FAU NUDC GDF15 IFITM3 MPG ARPC4-TTLL3 NDUFA13 GPX1 PMEPA1 SUGCT RPLP2 EXOSC4 RPL37 SAA2 BOP1 ATOX1 ETHE1 GADD45GIP1 TIMM17B RPL37A MZT2B
SESN2 NDUFV3 COX8A DAD1 YIF1A PRDX5 MRPL41 SPHK1 S100A11 NME1-NME2 RPL18 TPM2 SRP14 RUVBL2 UBA52 NT5C KRTAP2-3 ZNRD2 S100A9 KISS1 ATP6V0D2 NECTIN4 EIF5AL1 RPS2 POLR2F
LMNA FES SCG5 KRT34 RPS11 IRAK1 BLOC1S1 GSTP1 YIF1B SYNGAP1 SERPINE1 ROMO1 NHP2 SEC61A1 RPL35 TGM2 PITPNM1 SCO2 SEMA7A MXD4 BLVRB NDUFB7 IER3 TNIP1 SERF2
ZYX SYTL1 CUEDC1 NINJ1 PLK3 SSNA1 PPIB MRPL13 IDH3G TSPO LINC02762 MFSD2B SLC25A37 KRT8 ZNF593 CD63 RRP9 PSMB3 IL32 COX4I1 ADIPOR2 HSPA4 NDUFS8 PPDPF NME1
DLGAP4 CARS2 FAHD2A ATP5F1D IFI27L2 CIAO2B RPL36 SERPINA1 GALE TSTD1 LY6E ITGA3 NDUFAF8 FGF1 VPS28

Decreased expression (129):
STMN1, DHRS2, RRM2, PCLAF, KTN1, CDC6, BIRC5, TMSB4X, TOP2A, ORC6, FSTL1, TPM1, RHNO1, MAGED1, CLPTM1L, KIF4A, RHOA, APMAP, ERH, KPNB1, RNF5, NCAPD2, IMPA2, SUMO2, DNMT1,
MARCKSL1, KIF23, PCBP1, TFG, PRDX3, XPO1, MTHFD2, ATP6AP1, POLR1A, NDN, KANK2, GLO1, PARP1, NDE1, PPP1CC, CDKN2D, MRGBP, PFDN1, ROCK1, SNAPC1, CDCA8, YWHAQ, TRIM16, NCAPH, GPX7,
CKAP5, DEK, SPARC, MCM3, HTATIP2, TSPAN3, IDI1, SRSF3, PIP5K1A, CS, ELAVL1, CA12, ZWINT, MELK, DUT, TMOD3, TPT1, TMEM65, HNRNPA1, CENPF, SRSF2, FBXO5, ZNF529, CKAP4, ZNF850,
CDKN2C, TARDBP, EIF2B1, RNPS1, RNASE3, HAUS4, HSPA1A, ESYT1, TFRC, RBBP4, HMGN3, B2M, OAT, EIF2S2, PATL1, SGCE, TRIM6-TRIM34, UBE2Q2, STAMBP, INHBE, RPS6KB1, XPO5, SOCS4, AP3M1, CDK4,
RTN1, KMT5B, PGK1, SEC23IP, SNX6, CPA4, TMEM200C, KCTD13, SSRP1, UBE2C, AMPH, TMED10, MCM7, MAPK1IP1L, BTBD1, MCM6, KDM1A, RAB11FIP4, MRFAP1, CHCHD3, HNRNPAB, ZMPSTE24, MAB21L4, ADGRG1, SCD,
PRPF38A, PDLIM1, PPP2CA, SNX5
